# BRD-A11605036_-666_ASC_24.0_h_10.0_um

Organism: Homo sapiens
Source: Harmonizome dataset LINCS L1000 CMAP Signatures of Differentially Expressed Genes for Small Molecules
Set type: small molecule perturbation
Association: gene-small molecule associations by differential expression of gene following small molecule perturbation
Measurement: gene expression by L1000 assay

Increased expression (147):
- 1060P11.3
- ABCB6 (ATP binding cassette subfamily B member 6 (LAN blood group))
- ABCG1 (ATP binding cassette subfamily G member 1)
- ACBD3 (acyl-CoA binding domain containing 3)
- ACTR2 (actin related protein 2)
- AEBP1 (AE binding protein 1)
- ALDH1A1 (aldehyde dehydrogenase 1 family member A1)
- AQP3 (aquaporin 3 (Gill blood group))
- ASAH1 (N-acylsphingosine amidohydrolase 1)
- ATP2A3 (ATPase sarcoplasmic/endoplasmic reticulum Ca2+ transporting 3)
- BLNK (B cell linker)
- BTG2 (BTG anti-proliferation factor 2)
- BTK (Bruton tyrosine kinase)
- C21orf91 (chromosome 21 open reading frame 91)
- C7 (complement C7)
- CA12 (carbonic anhydrase 12)
- CADM1 (cell adhesion molecule 1)
- CBR1 (carbonyl reductase 1)
- CCL2 (C-C motif chemokine ligand 2)
- CCN3 (cellular communication network factor 3)
- CCNG2 (cyclin G2)
- CD19 (CD19 molecule)
- CD24 (CD24 molecule)
- CD79A (CD79a molecule)
- CDA (cytidine deaminase)
- CDC25A (cell division cycle 25A)
- CDK6 (cyclin dependent kinase 6)
- CEACAM6 (CEA cell adhesion molecule 6)
- CES1 (carboxylesterase 1)
- CHST2 (carbohydrate sulfotransferase 2)
- CILP (cartilage intermediate layer protein)
- CLASRP (CLK4 associating serine/arginine rich protein)
- CLMN (calmin)
- CLSTN1 (calsyntenin 1)
- COCH (cochlin)
- COL1A1 (collagen type I alpha 1 chain)
- COL9A3 (collagen type IX alpha 3 chain)
- COMP (cartilage oligomeric matrix protein)
- CPA3 (carboxypeptidase A3)
- CPD (carboxypeptidase D)
- CSGALNACT1 (chondroitin sulfate N-acetylgalactosaminyltransferase 1)
- CYFIP2 (cytoplasmic FMR1 interacting protein 2)
- CYTH1 (cytohesin 1)
- DDX17 (DEAD-box helicase 17)
- DEFA4 (defensin alpha 4)
- DEFB1 (defensin beta 1)
- DEPTOR (DEP domain containing MTOR interacting protein)
- DICER1 (dicer 1, ribonuclease III)
- DPY19L2P2 (DPY19L2 pseudogene 2)
- EDN1 (endothelin 1)
- ELMO1 (engulfment and cell motility 1)
- EPCAM (epithelial cell adhesion molecule)
- EREG (epiregulin)
- ETV1 (ETS variant transcription factor 1)
- F2RL1 (F2R like trypsin receptor 1)
- FGFR3 (fibroblast growth factor receptor 3)
- FLRT3 (fibronectin leucine rich transmembrane protein 3)
- FN1 (fibronectin 1)
- GATM (glycine amidinotransferase)
- GRB14 (growth factor receptor bound protein 14)
- GULP1 (GULP PTB domain containing engulfment adaptor 1)
- HGF (hepatocyte growth factor)
- HHEX (hematopoietically expressed homeobox)
- HTATIP2 (HIV-1 Tat interactive protein 2)
- IGF1R (insulin like growth factor 1 receptor)
- IGF2BP3 (insulin like growth factor 2 mRNA binding protein 3)
- IGHD (immunoglobulin heavy constant delta)
- IGHM (immunoglobulin heavy constant mu)
- IGHMBP2 (immunoglobulin mu DNA binding protein 2)
- IGKC (immunoglobulin kappa constant)
- IGKV1-5 (immunoglobulin kappa variable 1-5)
- IGL (immunoglobulin lambda locus)
- IL1R2 (interleukin 1 receptor type 2)
- IL4R (interleukin 4 receptor)
- IL6ST (interleukin 6 cytokine family signal transducer)
- IRF4 (interferon regulatory factor 4)
- KAT6B (lysine acetyltransferase 6B)
- KDM5A (lysine demethylase 5A)
- KDM6A (lysine demethylase 6A)
- KLHL24 (kelch like family member 24)
- KLHL9 (kelch like family member 9)
- KLK5 (kallikrein related peptidase 5)
- KMO (kynurenine 3-monooxygenase)
- KRT15 (keratin 15)
- KRT6A (keratin 6A)
- KYNU (kynureninase)
- L1CAM (L1 cell adhesion molecule)
- LAMP3 (lysosome associated membrane protein 3)
- LCN2 (lipocalin 2)
- LTF (lactotransferrin)
- LUM (lumican)
- MAFB (MAF bZIP transcription factor B)
- MAP3K1 (mitogen-activated protein kinase kinase kinase 1)
- MMP9 (matrix metallopeptidase 9)
- MRFAP1L1 (Morf4 family associated protein 1 like 1)
- MS4A1 (membrane spanning 4-domains A1)
- MUC1 (mucin 1, cell surface associated)
- MYO5C (myosin VC)
- NFE2L2 (NFE2 like bZIP transcription factor 2)
- NNT (nicotinamide nucleotide transhydrogenase)
- OLFM1 (olfactomedin 1)
- PARP1 (poly(ADP-ribose) polymerase 1)
- PASK (PAS domain containing serine/threonine kinase)
- PAX5 (paired box 5)
- PDLIM5 (PDZ and LIM domain 5)
- PIK3R1 (phosphoinositide-3-kinase regulatory subunit 1)
- PLAU (plasminogen activator, urokinase)
- PLCG2 (phospholipase C gamma 2)
- PRAME (PRAME nuclear receptor transcriptional regulator)
- PRELP (proline and arginine rich end leucine rich repeat protein)
- PRKCH (protein kinase C eta)
- PRKX (protein kinase cAMP-dependent X-linked catalytic subunit)
- PSD3 (pleckstrin and Sec7 domain containing 3)
- PTPN6 (protein tyrosine phosphatase non-receptor type 6)
- RAP1GAP (RAP1 GTPase activating protein)
- RBM47 (RNA binding motif protein 47)
- RELB (RELB proto-oncogene, NF-kB subunit)
- RRP1B (ribosomal RNA processing 1B)
- S100P (S100 calcium binding protein P)
- SF1 (splicing factor 1)
- SFRP1 (secreted frizzled related protein 1)
- SFRP4 (secreted frizzled related protein 4)
- SHTN1 (shootin 1)
- SLC25A13 (solute carrier family 25 member 13)
- SLC6A15 (solute carrier family 6 member 15)
- SLPI (secretory leukocyte peptidase inhibitor)
- SORBS2 (sorbin and SH3 domain containing 2)
- SOSTDC1 (sclerostin domain containing 1)
- SOX4 (SRY-box transcription factor 4)
- SPEN (spen family transcriptional repressor)
- SPIB (Spi-B transcription factor)
- SPINT2 (serine peptidase inhibitor, Kunitz type 2)
- ST3GAL6 (ST3 beta-galactoside alpha-2,3-sialyltransferase 6)
- STAR (steroidogenic acute regulatory protein)
- STEAP1 (STEAP family member 1)
- TACSTD2 (tumor associated calcium signal transducer 2)
- TFF1 (trefoil factor 1)
- TGFBR2 (transforming growth factor beta receptor 2)
- THBS4 (thrombospondin 4)
- TKTL1 (transketolase like 1)
- TPSB2 (tryptase beta 2)
- TSPAN7 (tetraspanin 7)
- UGT2B28 (UDP glucuronosyltransferase family 2 member B28)
- WFDC2 (WAP four-disulfide core domain 2)
- XIST (X inactive specific transcript)
- ZBTB18 (zinc finger and BTB domain containing 18)
- ZNF185 (zinc finger protein 185 with LIM domain)

Decreased expression (121):
- IGFBP3 (insulin like growth factor binding protein 3)
- IFRD1 (interferon related developmental regulator 1)
- MACROH2A1 (macroH2A.1 histone)
- KDM5D (lysine demethylase 5D)
- PRKAR1A (protein kinase cAMP-dependent type I regulatory subunit alpha)
- CTSH (cathepsin H)
- CSRP2 (cysteine and glycine rich protein 2)
- SYNM (synemin)
- MME (membrane metalloendopeptidase)
- CD163 (CD163 molecule)
- CTSK (cathepsin K)
- PRDX2 (peroxiredoxin 2)
- H1-0 (H1.0 linker histone)
- GREM1 (gremlin 1, DAN family BMP antagonist)
- CAV1 (caveolin 1)
- PGLS (6-phosphogluconolactonase)
- PLEKHA5 (pleckstrin homology domain containing A5)
- SSPN (sarcospan)
- VKORC1 (vitamin K epoxide reductase complex subunit 1)
- GBE1 (1,4-alpha-glucan branching enzyme 1)
- MAFF (MAF bZIP transcription factor F)
- RPS4Y1 (ribosomal protein S4 Y-linked 1)
- NPTX2 (neuronal pentraxin 2)
- TUBB6 (tubulin beta 6 class V)
- IGFBP7 (insulin like growth factor binding protein 7)
- TYROBP (transmembrane immune signaling adaptor TYROBP)
- COX7A2 (cytochrome c oxidase subunit 7A2)
- FAM114A1 (family with sequence similarity 114 member A1)
- TRIM2 (tripartite motif containing 2)
- GSTT1 (glutathione S-transferase theta 1)
- SOX9 (SRY-box transcription factor 9)
- CD36 (CD36 molecule (CD36 blood group))
- DNAJA3 (DnaJ heat shock protein family (Hsp40) member A3)
- LMNA (lamin A/C)
- GNAS (GNAS complex locus)
- LYPD1 (LY6/PLAUR domain containing 1)
- HBB (hemoglobin subunit beta)
- PSPH (phosphoserine phosphatase)
- BEX3 (brain expressed X-linked 3)
- PPP1R3C (protein phosphatase 1 regulatory subunit 3C)
- ZNF91 (zinc finger protein 91)
- HSP90AA1 (heat shock protein 90 alpha family class A member 1)
- CAVIN1 (caveolae associated protein 1)
- TNFAIP6 (TNF alpha induced protein 6)
- MDK (midkine)
- CD151 (CD151 molecule (Raph blood group))
- SLC6A8 (solute carrier family 6 member 8)
- JMJD6 (jumonji domain containing 6, arginine demethylase and lysine hydroxylase)
- MTHFD2 (methylenetetrahydrofolate dehydrogenase (NADP+ dependent) 2, methenyltetrahydrofolate cyclohydrolase)
- FSTL1 (follistatin like 1)
- STK39 (serine/threonine kinase 39)
- DDX3Y (DEAD-box helicase 3 Y-linked)
- CXCL14 (C-X-C motif chemokine ligand 14)
- PLIN2 (perilipin 2)
- LOXL2 (lysyl oxidase like 2)
- SUPV3L1 (Suv3 like RNA helicase)
- LSM5 (LSM5 homolog, U6 small nuclear RNA and mRNA degradation associated)
- CAPN2 (calpain 2)
- PGK1 (phosphoglycerate kinase 1)
- TIMM9 (translocase of inner mitochondrial membrane 9)
- EIF1 (eukaryotic translation initiation factor 1)
- NOL3 (nucleolar protein 3)
- ECM1 (extracellular matrix protein 1)
- ECI2 (enoyl-CoA delta isomerase 2)
- TRIOBP (TRIO and F-actin binding protein)
- HLA-B (major histocompatibility complex, class I, B)
- C1QA (complement C1q A chain)
- OLFML3 (olfactomedin like 3)
- TPM2 (tropomyosin 2)
- PPIB (peptidylprolyl isomerase B)
- PEA15 (proliferation and apoptosis adaptor protein 15)
- SPON2 (spondin 2)
- REXO2 (RNA exonuclease 2)
- PRDX4 (peroxiredoxin 4)
- CRYBG1 (crystallin beta-gamma domain containing 1)
- RNASE1 (ribonuclease A family member 1, pancreatic)
- LGALS1 (galectin 1)
- OXTR (oxytocin receptor)
- HMGCS1 (3-hydroxy-3-methylglutaryl-CoA synthase 1)
- RGS1 (regulator of G protein signaling 1)
- AMPH (amphiphysin)
- DPYSL3 (dihydropyrimidinase like 3)
- SPOCK1 (SPARC (osteonectin), cwcv and kazal like domains proteoglycan 1)
- HLA-G (major histocompatibility complex, class I, G)
- RHOC (ras homolog family member C)
- PSMA3 (proteasome 20S subunit alpha 3)
- SRGN (serglycin)
- UROD (uroporphyrinogen decarboxylase)
- MFAP5 (microfibril associated protein 5)
- RNF128 (ring finger protein 128)
- CD164 (CD164 molecule)
- TGFBI (transforming growth factor beta induced)
- IER5 (immediate early response 5)
- SPARC (secreted protein acidic and cysteine rich)
- PRPF40A (pre-mRNA processing factor 40A)
- DCAF6 (DDB1 and CUL4 associated factor 6)
- TUBA1A (tubulin alpha 1a)
- PON2 (paraoxonase 2)
- ATF3 (activating transcription factor 3)
- IFITM1 (interferon induced transmembrane protein 1)
- S100A10 (S100 calcium binding protein A10)
- TUBB2A (tubulin beta 2A class IIa)
- SERPINE1 (serpin family E member 1)
- PAM (peptidylglycine alpha-amidating monooxygenase)
- NIBAN1 (niban apoptosis regulator 1)
- SERPINB6 (serpin family B member 6)
- SEC61G (SEC61 translocon subunit gamma)
- MTDH (metadherin)
- FIS1 (fission, mitochondrial 1)
- EIF1AY (eukaryotic translation initiation factor 1A Y-linked)
- TXNDC9 (thioredoxin domain containing 9)
- USP22 (ubiquitin specific peptidase 22)
- POLR2E (RNA polymerase II, I and III subunit E)
- LDLR (low density lipoprotein receptor)
- TSC22D3 (TSC22 domain family member 3)
- RTN1 (reticulon 1)
- TIMM17B (translocase of inner mitochondrial membrane 17B)
- CXCL10 (C-X-C motif chemokine ligand 10)
- EIF5 (eukaryotic translation initiation factor 5)
- ANXA1 (annexin A1)
- S100A4 (S100 calcium binding protein A4)
